Gene list: Dot1L Prmt5 Anti-Tumor Mll GSE128342 1
Species: Homo sapiens
Database: Enrichr library RNAseq Automatic GEO Signatures Human
Study: GSE128342
Set type: genes differentially expressed between conditions of a GEO RNA-seq study

Up-regulated or higher (250):
ABCA2, ABCA3, ABCD2, AC018755.18, ADAM8, ADAMTS12, ADCY9, ADD2, ADPRH, ADRA2C, AFF3, AGRN, AGT, AHRR, AKAP11, AKAP7, AKIRIN1, AKR7A2, AL365273.1, AL513122.1, AL513122.2, ANGPTL2, ANKRD65, APBA1, ARL4C,
ARTN, ASCL2, ASF1A, B3GNT7, BAHCC1, BCL2, BDNF, BIK, C11orf24, C12orf75, C5, CACNB4, CAPN5, CBFA2T3, CCDC78, CD70, CD93, CDK20, CDKN2A, CFAP97, CGAS, CHCT1, CHML, CHPF, CIB2,
CLEC6A, COL23A1, COL24A1, COL27A1, COLGALT2, CSPG4, CTC-429P9.4, CTD-2550O8.5, DBN1, DHCR24, DHFRP1, DIPK1C, DIRAS1, DLX1, DLX2, DMPK, DMWD, DNAJA4, DPYSL3, DTNA, DUSP7, EIF1AXP1, EMB, EMILIN3, EPHX2,
EPOP, ESYT2, FAM241B, FAM3C2P, FAM50B, FCRLA, FGFRL1, FIBCD1, FLNB, GALNT18, GATM, GCNT1, GJD3, GNAZ, GOLGA8IP, GOLGA8J, GOLGA8M, GOLGA8N, GOLGA8S, GPR68, GRIP1, GRPEL1, H2BC18, H2BP2, H3-7,
HELZ2, HEYL, HMGCS1, HMX2, HMX3, HTR7, IGFBP4, IRF4, IRF8, ITGA1, ITM2C, KCNK10, KCNN2, KCNQ3, KIF17, KIF26B, KIF5C, KLHL13, KLRC2, LAMP5, LHFPL6, LMNA, LRP5, LRRC8C, LTC4S,
LY75, LY9, MAL, MARVELD1, MCF2L, MEF2D, MEIOB, MEIS1, MEX3A, MICAL2, MPPED1, MT1E, MT1G, MT1H, MT1X, MT2A, MYB, MYO1B, MYO1C, N4BP3, NBPF6, NCS1, NDFIP2, NDNF, NEUROG3,
NGFR, NID1, NKAPP1, NKD2, NMUR1, NRIP1, ONECUT2, OPN3, OSBPL5, PARP8, PERP, PFKP, PHLPP1, PIWIL4, PLD6, PLEKHG5, PLPPR3, PMEPA1, POGLUT2, PPFIA3, PPM1E, PPP1R16B, PRAC2, PRELID3B, PRKCE,
PRLR, PRMT2IP, PTBP3, PTGES3L-AARSD1, PTGFRN, PTK2, PTPRN2, RAB33A, RASD2, RCOR2, REEP1, RGS10, RP11-1415C14.3, RP11-32B5.1, RP11-529K1.3, RP11-578F21.9, RP11-599B13.6, RP11-62J1.3, RPS24P17, RPS2P5, RUNX2, SATB1, SCG3, SDC2, SERPINH1,
SEZ6L, SFMBT2, SH3PXD2A, SHISA7, SIX5, SLC12A3, SLC1A4, SLC25A4, SLC2A1, SLC2A4RG, SLC2A9, SLC4A4, SLC7A11, SLC7A5, SMAD3, SMPD3, SOBP, SOX4, SRGAP3, TBC1D16, TBX18, TCF3, TEX30, TIFAB, TLE1,
TMEM109, TMEM198, TMEM255A, TNF, TNFRSF25, TNRC18, TOMM20, TOMM34, TP53, TPM2, TPM4, TRIM9, TUBA8, UGCG, ULBP3, UPK3A, USP41P, VAT1L, VAV2, VSTM2L, WHAMMP2, WNT10B, WWC1, ZBTB33, ZNF532

Down-regulated or lower (250):
ANKRD55, IL22RA2, P2RY13, LILRA5, KCNE1, AC018442.1, SLC35F3, ANKRD22, CD52, NQO2, MIR1199, PADI4, XKR3, SLCO2B1, C3AR1, CEBPE, TRPM6, MMP8, CD48, MCTP2, USP9Y, TAFA4, LILRB2, ANXA1, EMP1,
HAMP, WI2-1896O14.1, SPTLC3, RYK, F5, RP4-728D4.3, CEACAM3, CYP1B1, CYBB, EML4, PSG11, RGCC, TBC1D10C, IGSF6, CD177, DAPK1, TPCN1, TGM3, HFE, FOLR3, ALPL, CRYBG2, IGLL1, PGLYRP1, CYTL1,
RP11-83A24.1, GIMAP7, RNF149, CHI3L1, CYP4F3, NSRP1P1, PTPRCAP, PTPRM, ITPR2, HP, ARMCX7P, DAAM2, LMTK1, HLA-V, CCL3, CMKLR1, RPL23AP32, AC008984.7, MGAM, GNG12, MCEMP1, NPC2, OLFM4, ELL2, CEACAM6,
DYSF, AMPD3, RPL7P18, PPP1R1B, BHLHE41, KCTD12, DEFA1B, CLC, TLN2, DLL1, MMP27, SPINK1, ZBTB7C, GPR34, PDLIM5, PRRG3, CFI, TMEM37, GRIK5, IGHVII-30-43, TMEM26, AMIGO2, ABCA13, FBN2, VSIG4,
KIFC3, FCRL2, SOST, CAMSAP3, DNASE2, BLVRA, GPX3, TIMP1, ATP2C2, CXCL1, TNIK, S100A12, DEFA8P, AFF2, RPS14P4, RUBCNL, QPCT, SIGLEC16, CSNK1A1L, CEACAM8, CREB5, TCEAL9, DEFA1, LTF, SLED1,
TACSTD2, AP003419.11, CD69, TMTC2, IGHVII-44-3, COL17A1, MARCO, DRC1, PGA4, MACC1, CTSL, REEP5, ASAP3, CXCL2, OXER1, SEMA3A, GK, IL18R1, DEFA4, PAQR6, RP11-270M14.1, FAM133DP, HNRNPA1P76, ADGRG3, AC013439.4,
FCGR3A, PSG9, RP11-354K4.1, RP11-325O24.5, SLPI, S1PR1, RP11-704M14.2, VCX3B, SYTL3, CYFIP2, IL18RAP, SPRED1, DHRS3, FCGR3B, CRISP3, ADAP2, LCN2, COL4A5, AC090804.1, HMGN5, CYP4F30P, ARG1, LILRB5, FFAR2, RILPL1,
TCF7L2, NDRG4, MAFB, ZMYND15, DRICH1, TNFAIP6, PRDM9, NFAM1, DRAM1, MSRB3, ACP2, CEACAM1, ECE1, TMEM273, ZNF219, SIGLEC11, LTA4H, CD163, PDE6B, ANKDD1A, RP11-567O18.1, FAR2, RPP21, CELF6, TNFRSF14,
FCN1, SLC2A6, MYOF, VCX3A, ADHFE1, ATP8A1, TCN1, RAB3IL1, LIN7A, MDFI, CORO2A, SOX11, TCEAL3, RGL4, SINHCAFP3, SCARF1, CA4, CA5A, MNDA, SLC7A7, GLRX, KCNJ15, SNTB2, MPO, CASZ1,
DUSP13B, SNX10, GIMAP8, UPP1, RP4-583P15.14, TENT5A, YES1P1, IL6ST, MUSTN1, PLPP3, PALLD, SERPINB2, DACH1, MTUS1, PRSS57, RETN, STAT4, CD24, TMEM62, FPR2, SLAMF8, CTD-2501B8.1, SOD2, ADRB1, CDH23
